Silenced gene: ALS2
Species: Homo sapiens
Database: CM4AI KOLF21J CRISPRi Gene Perturbation Atlas, Harmonizome

Up-regulated genes (277):
PADI1, C1orf146, ITK, HTR1B, F13A1, ASCL5, PSORS1C1, WNT16, CMC1, NPIPA9, SCGB3A1, LOC124904542, ADAM2, CRYAB, ECEL1, NIBAN3, CEACAM5, CCDC195, DPF3, MEPE, NT5E, FAS, LBH, RASSF3, NTSR2,
PCDHGA2, ALOX15B, RASA4B, TGFBR1, DAND5, COX8C, NFAM1, GJB5, LAMB4, SPRED3, QPCTL, PTGR1, PTK6, NPR3, ORM2, TTBK1, CFAP144, KRABD2, ABO, SLC28A2, ZNF669, NEK6, EXOC6, TPTE, MT1A,
ACVRL1, CHST6, CCL25, AMDHD1, YY2, WAS, REEP5, MAB21L3, ZNF726, NELL1, CXCR2, KRT80, STING1, SMTNL1, SH2D2A, DDX53, GPD1, PNMA8B, KDR, PCDHGA9, AGBL1, AGBL4, C3AR1, FCER2, BIN2,
MYH1, KLHL6, PALS1, GBX2, GMFG, CFAP119, FKBP7, LY6G6D, TRIM61, ANKRD37, LRRC45, MPP3, DDX27, PIK3R6, JPH1, SACK1A, SERTM2, SNX22, AZIN2, TRADD, H3-5, IKZF5, CCSAP, TMOD4, NTRK1,
GCM2, GCSAM, PLET1, CD14, HCFC1, ZNF853, DBH, GZMM, MUC22, ABCA9, MAP1LC3C, CD8A, LGALS14, IFITM5, CLDN5, ZC3H6, BARHL2, SPEM1, CCNB3, NKIRAS1, MRPL40, UBQLNL, TCEA3, SPAG11B, RTL9,
GOLGA6L4, RCOR2, FAM90A26, RNF181, DCAF4L1, OR14A16, DYDC1, NAA10, ACBD3, OCSTAMP, ATAD3C, FMO1, EPB42, OR1L6, FETUB, PF4V1, IL36R, DDX41, SULT2B1, SMYD5, PODNL1, CCDC92B, PTPN20, HNRNPD, C1QTNF9B,
CLEC4A, GBP4, SPAG4, CHCT1, COA8, ZBBX, PCDHAC2, ROBO4, C6orf52, NASP, PACSIN2, NRAP, GOLGA7B, SAMD11, TRIOBP, EGR3, ZNF492, GLRA1, SPINK4, NEK11, SPDEF, CD86, ZBTB42, DSP, KCNH4,
SLC51B, OSBP, RBMXL2, EPPIN, KCNK2, SLC10A5, ATP5MGL, OR6J1, FRYL, TEKT5, HIPK4, HAUS5, GOLGA8N, ICAM4, OR13A1, CFAP206, IL40, SNTN, CSMD3, HSPA1L, MUSK, ZDHHC16, SYTL4, DKK3, NVL,
SAMD8, TGFB3, SLC12A6, GPR75, H4C15, ASB12, CYP4B1, TBX1, CAND1, ANXA8, MSMP, SLC47A2, CFAP47, SNRPC, HPSE, MYF6, ALDOB, SLC9A6, KLF12, SLC2A12, PRDM7, CFAP97D2, ENOX2, SLITRK1, TMEM72,
GJD4, LMNTD2, OR56A4, GBP3, TRIM60, TEX12, DNAH14, SHCBP1L, NUDT18, ADGRE1, GOLGA6C, UNC45B, PRDM12, LOC122539214, DAW1, GPR21, DHX34, PHYHIP, ESR2, HMGCS1, LCNL1, MPZL2, ZNF639, TM4SF20, RAG2,
TCF21, CATSPERH, MYL10, CIROZ, SMKR1, IQCC, SCUBE2, PLEK2, TMPRSS11D, BAZ1A, FRMPD2, TRIM55, TUSC3, ADAP1, C2CD4B, TCAF2, LOC112694756, HNF4G, GPR68, TSC22D3, RAET1E, SERPINA5, RNF113A, NCEH1, RPUSD4,
RHCG, TSPAN8
